Organism: Homo sapiens
Source: Enrichr library Old CMAP
Set type: genes differentially expressed after treatment with a drug or compound
Resource: http://www.broadinstitute.org/cmap/

Up-regulated or higher (100):
ABCA1, ABHD3, ACACB, ACTA2, ADAM5, AHSA1, AREG, ARK2N, ATAD5, BAG3, BAZ2A, BMP1, BST2, CACYBP, CASP1, CCSER2, CD70, CD84, CDS1, CEP162, CHORDC1, CPVL, CREM, CRYZ, CSF2RA,
CTBP2, DNAJA1, DNAJA4, DNAJB1, DNAJB4, DNAJC1, EVA1B, FAM13A, FCAR, FKBP4, GAMT, GLYR1, HIBCH, HLA-DRB1, HNRNPD, HSP90AA1, HSP90AB1, HSPA4L, HSPA8, HSPB1, HSPH1, IDS, IFI44, IL1RN, ITGB5,
ITSN1, KCNAB1, KCNK10, KCTD20, KIAA0513, KLK6, LILRB3, MBOAT2, MBOAT7, MED6, MOB3B, MS4A6A, MTMR12, NCOA3, NECAB2, NUDC, OR1D2, OR2H2, P4HA2, PCBD1, PCBP4, PDE4B, PEX26, PLA2G6, PMS2P11,
PPID, PRKACB, PRMT2, PSKH1, PVR, RGS10, RHBDF1, SLC12A7, SLC44A1, SNAP23, SOS2, SPATS2L, ST13, ST3GAL5, STIP1, STK3, TAGLN3, THBS1, TMEM63A, TMEM94, TNNT1, TPM1, TRA, TUT1, USB1

Down-regulated or lower (100):
- PELP1 (proline, glutamate and leucine rich protein 1)
- OCEL1 (occludin/ELL domain containing 1)
- WWC2 (WW and C2 domain containing 2)
- AP1G2 (adaptor related protein complex 1 subunit gamma 2)
- PPP3R1 (protein phosphatase 3 regulatory subunit B, alpha)
- SDF2L1 (stromal cell derived factor 2 like 1)
- VPS33A (VPS33A core subunit of CORVET and HOPS complexes)
- TMEM254 (transmembrane protein 254)
- CIC (capicua transcriptional repressor)
- NUBP2 (NUBP iron-sulfur cluster assembly factor 2, cytosolic)
- MLLT11 (MLLT11 transcription factor 7 cofactor)
- PAFAH1B2 (platelet activating factor acetylhydrolase 1b catalytic subunit 2)
- TERT (telomerase reverse transcriptase)
- FOXN2 (forkhead box N2)
- NTHL1 (nth like DNA glycosylase 1)
- SLC39A14 (solute carrier family 39 member 14)
- IFI6 (interferon alpha inducible protein 6)
- TMEM177 (transmembrane protein 177)
- SETD6 (SET domain containing 6, protein lysine methyltransferase)
- ENTPD6 (ectonucleoside triphosphate diphosphohydrolase 6)
- NR1D2 (nuclear receptor subfamily 1 group D member 2)
- JMJD4 (jumonji domain containing 4)
- BAHCC1 (BAH domain and coiled-coil containing 1)
- RPS6KA4 (ribosomal protein S6 kinase A4)
- PPP1R14B (protein phosphatase 1 regulatory inhibitor subunit 14B)
- DDX10 (DEAD-box helicase 10)
- PIEZO1 (piezo type mechanosensitive ion channel component 1 (Er blood group))
- RPP38 (ribonuclease P/MRP subunit p38)
- REXO4 (RNA exonuclease 4)
- PLEKHM2 (pleckstrin homology and RUN domain containing M2)
- NFE2 (nuclear factor, erythroid 2)
- SLC1A5 (solute carrier family 1 member 5)
- LTBR (lymphotoxin beta receptor)
- FOXO3 (forkhead box O3)
- TAP1 (transporter 1, ATP binding cassette subfamily B member)
- SURF2 (surfeit 2)
- GRWD1 (glutamate rich WD repeat containing 1)
- ZMAT5 (zinc finger matrin-type 5)
- STEEP1 (STING1 ER exit protein 1)
- ARB2A (ARB2 cotranscriptional regulator A)
- ENAH (ENAH actin regulator)
- ATXN2 (ataxin 2)
- POLR1G (RNA polymerase I subunit G)
- MRPS34 (mitochondrial ribosomal protein S34)
- AKT1 (AKT serine/threonine kinase 1)
- CORO7 (coronin 7)
- P2RY6 (pyrimidinergic receptor P2Y6)
- FKBP5 (FKBP prolyl isomerase 5)
- MDN1 (midasin AAA ATPase 1)
- ZNF593 (zinc finger protein 593)
- TOR4A (torsin family 4 member A)
- FBRS (fibrosin)
- TAF15 (TATA-box binding protein associated factor 15)
- ABHD18 (abhydrolase domain containing 18)
- RNF122 (ring finger protein 122)
- CHST12 (carbohydrate sulfotransferase 12)
- ERN2 (endoplasmic reticulum to nucleus signaling 2)
- SOHLH2 (spermatogenesis and oogenesis specific basic helix-loop-helix 2)
- FHOD1 (formin homology 2 domain containing 1)
- COPS7B (COP9 signalosome subunit 7B)
- RRP1 (ribosomal RNA processing 1)
- SLC25A22 (solute carrier family 25 member 22)
- MCUB (mitochondrial calcium uniporter dominant negative subunit beta)
- CCDC86 (coiled-coil domain containing 86)
- KMT5A (lysine methyltransferase 5A)
- HEMK2 (HemK methyltransferase 2, ETF1 glutamine and histone H4 lysine)
- EFL1 (elongation factor like GTPase 1)
- B3GNT1
- SLC50A1 (solute carrier family 50 member 1)
- SLC5A6 (solute carrier family 5 member 6)
- ERCC4 (ERCC excision repair 4, endonuclease catalytic subunit)
- TRDMT1 (tRNA aspartic acid methyltransferase 1)
- LOC100288939
- RHOBTB1 (Rho related BTB domain containing 1)
- WDR43 (WD repeat domain 43)
- ENDOG (endonuclease G)
- LTB (lymphotoxin beta)
- SLC35E3 (solute carrier family 35 member E3)
- DDX31 (DEAD-box helicase 31)
- RRS1 (regulator of ribosome synthesis 1)
- LYPLA2P1 (LYPLA2 pseudogene 1)
- RPUSD2 (RNA pseudouridine synthase domain containing 2)
- METTL8 (methyltransferase 8, tRNA N3-cytidine)
- PUS7 (pseudouridine synthase 7)
- RRP9 (ribosomal RNA processing 9, U3 small nucleolar RNA binding protein)
- SND1-IT1 (SND1 intronic transcript 1)
- ZDHHC11 (zDHHC palmitoyltransferase 11)
- PFAS (phosphoribosylformylglycinamidine synthase)
- MOGS (mannosyl-oligosaccharide glucosidase)
- CEBPE (CCAAT enhancer binding protein epsilon)
- DPH2 (diphthamide biosynthesis 2)
- CLTCL1 (clathrin heavy chain like 1)
- POLR1F (RNA polymerase I subunit F)
- DRC8 (dynein regulatory complex subunit 8)
- POLR3E (RNA polymerase III subunit E)
- SLC25A10 (solute carrier family 25 member 10)
- NSMF (NMDA receptor synaptonuclear signaling and neuronal migration factor)
- UPB1 (beta-ureidopropionase 1)
- ZNF408 (zinc finger protein 408)
- TTLL12 (tubulin tyrosine ligase like 12)

Set: monorden-1160
